# RNF214

Organism: Homo sapiens
Source: CM4AI KOLF21J CRISPRi Gene Perturbation Atlas, Harmonizome

Up-regulated genes (384):
A3GALT2, ABCA13, ABCD4, ABI3, ACADS, ACOT12, ACSBG1, ADAMTSL2, ADGRF5, AGTR1, AK8, AKAP8L, ALDH3B1, ALOX15, ALPK3, APOBEC1, APOBEC3H, APOLD1, ARHGDIB, ARHGEF38, ARHGEF4, ARID5A, ARL14EPL, ARMCX5, ARMCX5-GPRASP2,
ASAP1, ASB17, ATAT1, ATOH8, ATP8A1, ATRN, BBOX1, BCL2L15, BRINP3, BSND, C10orf105, C11orf42, C1orf232, C3orf80, C5orf58, CABIN1, CACNG2, CALHM2, CANT1, CCDC13, CCDC138, CCDC183, CCDC63, CCNA1, CCNF,
CD226, CD38, CDK10, CEP104, CHD7, CHRNG, CIB3, CIITA, CIMAP2, CLEC4C, CLEC9A, CLIP4, CLNK, CNNM1, CNR2, CNTF, CNTNAP3C, CORT, COXFA4L2, CROT, CRYGB, CSNK2A3, CTNND1, CXCL1, CXCL14,
CXCR6, CYSRT1, DAND5, DAPL1, DCUN1D3, DNAH6, DUSP15, DVL3, DYRK3, EDAR, EEA1, ELANE, ELF4, EMP3, EQTN, ERVV-1, ESRRB, EVA1C, EXOC6, F2RL2, FADD, FAF1, FAM184A, FBXO25, FECH,
FGF10, FGF18, FGFBP1, FLNC, FMNL2, FNDC5, FPR2, FPR3, FYB1, FZD9, G0S2, GARIN1A, GATA4, GATAD2A, GET4, GJB1, GK5, GLG1, GLI1, GLT6D1, GLUD2, GMPR2, GNG5, GOLGA7B, GOLGA8K,
GOLGA8N, GPR37L1, GPRIN3, GRB2, GRIN1, GRK7, GRWD1, H1-5, H3C7, HBA1, HIP1, HLA-DQB1, HMGCLL1, HTR6, IDUA, IFIT2, IFNAR2, IFT172, IFT22, IGFBP7, IL15RA, IL18R1, IL2RA, IL4I1, IRGM,
ITGA8, ITIH5, IZUMO1, JAML, KCNA7, KDM5A, KIAA0040, KLF9, KPNA4, KPNA6, KRABD2, LAMC3, LCP2, LHPP, LHX6, LMNTD2, LOC107986837, LPO, LRFN3, LRP10, LRRC3, LY6G6D, LY6L, LYG2, LYZ,
MAB21L1, MADCAM1, MAT1A, MCM2, MED19, MEDAG, MEF2C, METTL16, MFSD6L, MMP12, MNAT1, MOGAT3, MPPED1, MRO, MT1M, MT1X, MUC22, MUC5B, MUC6, MUSTN1, MYH15, MYH7B, MYOG, NCR3LG1, NEK1,
NEU4, NFATC2, NIM1K, NIPSNAP3B, NLRP1, NLRP5, NME8, NPR1, NRBP2, NRGN, OIT3, OPRK1, OR11G2, OR2A14, OR52K1, OR6A2, OSGEP, PALM3, PCDHGA12, PCDHGA4, PCDHGA8, PCLAF, PECAM1, PFN4, PGM5,
PIERCE2, PKHD1L1, PLAC8L1, PLB1, PLCL1, PLPP4, PNCK, PNPLA1, POLR3C, POLRMT, POMZP3, POPDC2, POPDC3, PPFIA4, PPP1R1C, PPP1R27, PROB1, PROM2, PRR3, PRSS21, PRSS27, PSD2, PSG9, PSMA8, PTH2R,
PTPN11, PTPRB, PXYLP1, PYCR3, QRFP, RAB38, RAMACL, RAMP1, RASD1, RASD2, RASL10A, RBMXL3, REEP6, RELN, REN, RGL3, RGS2, RGS3, RLIM, RNASEK, RNF112, RPS26, RPS27, RSPH10B, RTCB,
RTN1, RTN4RL1, SACK1E, SCAF1, SCARB1, SCHIP1, SCNN1B, SERPINB5, SERPINH1, SERTM2, SETD1A, SFXN5, SIGLEC15, SIGLEC5, SIPA1L3, SLC22A14, SLC2A7, SLC2A9, SLC34A2, SLC46A3, SLC4A9, SLC5A11, SLC5A4, SLC5A8, SLC6A2,
SLN, SLX1A, SMCO3, SMCR8, SMIM17, SMIM23, SMIM35, SMIM41, SOSTDC1, SPATA17, SPINT4, SPMIP7, SPMIP9, SRL, SRRM1, ST8SIA6, STX2, SUCLA2, SUFU, SUGP2, SULT6B1, TACC3, TAP2, TBC1D26, TCEANC,
TCF19, TEKT2, TEKT5, TFPI, THTPA, TMA7, TMC2, TMEM204, TMEM205, TMEM233, TMEM235, TMEM248, TMEM79, TMEM86A, TNK2, TNNI1, TP53INP2, TPH1, TPPP, TRIM11, TRIM73, TRPM1, TSKS, TSNAX, TSNAXIP1,
TTBK2, TTC36, TTLL9, UBA7, UBAC1, UBE2U, UNC119, UPB1, UPK3BL2, UQCC3, VAMP3, VRK2, VSIR, WDR89, WLS, XIRP2, XK, YIPF7, ZBTB41, ZMYND10, ZNF221, ZNF394, ZNF397, ZNF408, ZNF41,
ZNF446, ZNF561, ZNF593OS, ZNF761, ZNF831, ZNF843, ZNF853, ZSCAN2, ZSWIM4
